Organism: Homo sapiens
Source: Harmonizome dataset CM4AI KOLF21J CRISPRi Gene Perturbation Atlas
Set type: gene perturbation
Association: gene-gene perturbation associations by differential expression of gene A following perturbation of gene B
Measurement: gene expression by RNA-seq

Increased expression (212):
SLC5A9, PEAR1, ELSPBP1, TKTL2, PAX3, PAX6, GFAP, OLIG1, ASB12, RASSF10, NCF4, SOX18, FGD2, STMN4, AKAP14, SERPINA11, PLIN4, TMEM176A, BTLA, ZNF467, TNFSF10, SPINT3, SIM1, YIPF7, ANKK1,
GMNC, SHE, COPZ2, C3AR1, GBP2, PLG, SLC28A2, GPR35, GMFG, CA1, TRIM74, UNC45B, ANKRD34A, FAM221B, ADGB, CYP4F12, GNAT3, MPL, PROX2, PABPC1L2B, FMR1NB, CLEC17A, CEACAM5, C2orf72, CREB3L3,
GLP2R, TBX5, SLC1A7, ABCB11, ROPN1, WDR64, CFC1, LY6K, GATA6, MROH5, RNF183, UGT2A1, DLK2, TFEC, ADGRG1, TLR8, OVGP1, PKD2L1, HMGCLL1, SLFN11, CD9, RASL10A, LAX1, OTOR, RAET1E,
TBX21, PLCXD3, PTPRC, PTPRQ, MLN, DTHD1, PCDHA1, ACTL8, RS1, OR2A25, ASB15, ARR3, STPG3, RHEX, PAGE4, H3C13, TNIP3, EVPLL, P2RY13, COX7B2, SPINK9, CFAP107, ADAM7, CRYBB3, CYSLTR2,
CYP1A1, TIGD3, C2orf66, MAP3K19, MKRN3, PRM1, CATIP, CFAP47, KCNV1, KCNA2, LMX1A, PLA2G5, TTC24, DRC1, CIMIP2A, PHACTR3, ITGAL, TBC1D3I, WASH8P, KIF1C-AS1, AICDA, LSMEM1, GSTA1, CIMAP1D, SYNGR4,
NT5C1B, NOTCH2NLB, POTEM, KRT15, PTGS2, GHRH, IRX4, CPHXL2, GPD1, ANGPTL5, ST18, CIB3, SLC51B, PRDX1, HIGD1C, NRSN1, ELFN2, CHRNB3, ITIH2, PNLDC1, FOLH1, SELE, NKD2, SQOR, OR52I2,
NSG2, CLDN34, CCDC190, SLC40A1, CFAP141, ENDOU, AKR1B15, HAMP, OPRK1, CEBPE, RORC, TCF21, ELANE, CD80, GH1, CCDC187, CALML6, AMER2, TSHZ3, HACD3, PRSS53, NDUFAF8, CATSPER4, GGNBP2, INO80E,
ZDHHC14, CCDC126, RAC1, ERMN, C11orf16, CHST2, BOD1, AKAP3, BNIP3L, NCBP3, CRIPTO, CALU, TOPBP1, CRKL, TMEM31, EWSR1, SLC68A1, FOXK1, CLUL1, MPI, WDR1, ATP5IF1, HIPK1, PFDN4, EMC4,
AJUBA, TLN1, MMADHC, NIPAL3, PNKD, PTPRS, DBN1, MAPRE1, TMEFF2, ZHX3, TMEM106B, CLMN

Decreased expression (100):
PRRT1, DUSP9, SNTB1, UBN2, NECTIN4, SYCE3, SPDEF, PSTPIP1, ACAN, LOC112694756, ATP5MGL, C17orf107, PAX7, TMEM151A, SPAG4, ZNF575, CENPS, LRRC73, MYEOV, THPO, CYP2F1, ARHGDIG, FER1L6, NPPC, PDF,
ABCG8, IL4R, ADAM8, IQCN, ITGA10, ZC3H12D, PHF21A, SPHKAP, EPB41L4A, CATSPERZ, CTSF, LOC124906010, RNFT1, ERVV-2, DQX1, SNAP91, NPY, SIGLEC10, PIK3R2, GPC4, E2F6, AIF1, NRG1, CNTN2, DDX19B,
CDK18, SMOC1, ZNF600, WIF1, FAM53B, CDK5, BNC2, ITM2C, ASPH, PIK3CA, C1QTNF12, NDNF, USP16, ZNF658, ANKFN1, NBPF14, TMEM187, ANKRD31, LRRC4, RO60, PIERCE1, AGTPBP1, C2orf92, DNAL1, TMEM131L,
METTL22, MIGA2, SGSM2, SPIN1, BORCS6, CLIP1, GDF15, OMA1, DCAF16, EVC, GJD3, LINC02560, MAP3K14, AXDND1, NXPH2, FAM219A, BIK, ARHGEF9, CELA2B, RILPL1, USP13, FOXO3B, IGSF6, KLHL9, SOX5

Set: POU2F2
POU class 2 homeobox 2. The protein encoded by this gene is a homeobox-containing transcription factor of the POU domain family. The encoded protein binds the octamer sequence 5'-ATTTGCAT-3', a common transcription factor binding site in immunoglobulin gene promoters. Several transcript variants encoding different isoforms have been found for this gene. [provided by RefSeq, Oct 2011] (NCBI Entrez Gene Database, 5452)
